Set: Genes Up-Regulated In Htt-N171-82Q Changed Genes In Rat Striatal Neurons GSE1918
Species: Mus musculus
Database: Enrichr library HDSigDB Mouse 2021
Study: GSE1918
Set type: gene signatures collected for Huntington's disease research
Resource: https://www.hdinhd.org/

Genes (113):
A2m, Aatf, Acy1, Aldh1a7, Antkmt, Anxa1, Anxa5, Apobec1, Asns, Calb1, Ccnb1, Ccnc, Cdh22, Cdk5rap2, Cdkn1a, Cebpd, Cks2, Cox16, Cp, Cpeb1, Crym, Ddrgk1, Dhx36, Dpm1, Dusp6,
Dyrk1a, Efhd1, Eif2b5, Exoc7, F3, Fam174c, Fmc1, Frmd8, Gadd45a, Gatad1, Glmn, Gosr1, Gpnmb, H2ac19, H2aj, Hmox1, Hopx, Hspa1a, Hspa1b, Hspb1, Htra1, Ifitm1, Ifitm2, Igfbp2, Igfbp7,
Laptm4b, Lgals1, Lhfpl2, Lix1l, Lrp10, Lynx1, Metrn, Mkln1, Msrb1, Nes, Nfyc, Nmt1, Nol3, Npr2, Nqo1, Nubp2, Oaf, Papola, Papolb, Paxbp1, Pdlim7, Pdpn, Pdzd11, Plat, Pmp22,
Prdx6, Prepl, Prr13, Ptrhd1, Pygm, Ramp2, Rbp1, Reep6, S100a10, S100a13, S100a4, Sc5d, Scn7a, Sec13, Septin9, Serping1, Sin3b, Slc13a3, Slc16a1, Slc22a3, Slc38a3, Slc7a3, Son, Srsf9, Stk3,
Suv39h1, Tcta, Timm10b, Timp1, Tmbim1, Tmem176a, Tmem176b, Tnfrsf1a, U2surp, Vim, Vps37a, Yipf4, Zranb2
